BRD-K10705233_GW405833 hydrochloride_MCF7_6.0_h_40.0_um
Homo sapiens, Harmonizome dataset LINCS L1000 CMAP Signatures of Differentially Expressed Genes for Small Molecules

Set type: small molecule perturbation
Association: gene-small molecule associations by differential expression of gene following small molecule perturbation
Measurement: gene expression by L1000 assay

Increased expression (59):
TM4SF1, CD24, FOSL1, SIK1, SLC3A2, SLC5A6, SERPINH1, SRGN, AQP3, MALL, EPHA2, MYC, CHAC1, RAP1GAP, TSC22D3, SERPINB5, PCK2, VEGFA, PHLDA1, CARS1, SLC2A6, FST, DDIT3, ASNS, DUSP4,
UPP1, ARG2, NFKBIA, KLF9, TIPARP, DUSP5, SLC7A11, SERPINE2, TRIB3, TRIM16, RHOB, MBNL2, KRT20, YARS1, ALDH1A1, KLF6, IFRD1, DDIT4, CRY1, AREG, IFNGR2, IGFBP4, SLC12A7, SNHG32, BEX3,
FZD7, PSAT1, NEFH, IER3, 1060P11.3, CLIC4, NFIL3, HMOX1, CBS

Decreased expression (12):
- NCALD (neurocalcin delta)
- CRISP3 (cysteine rich secretory protein 3)
- GATA2 (GATA binding protein 2)
- CDC25A (cell division cycle 25A)
- RGS4 (regulator of G protein signaling 4)
- ACTA2 (actin alpha 2, smooth muscle)
- RAD23B (RAD23 nucleotide excision repair protein B)
- KIF14 (kinesin family member 14)
- SESN1 (sestrin 1)
- PPIF (peptidylprolyl isomerase F)
- TCF4 (transcription factor 4)
- TNS1 (tensin 1)
